Set: DMH1
Species: Homo sapiens
Database: Enrichr library LINCS L1000 Chem Pert Consensus Sigs
Set type: genes differentially expressed after treatment with a drug or compound
Resource: https://maayanlab.cloud/sigcom-lincs/#/Download

Up-regulated or higher (245):
ACKR3, ACP6, ADAT1, ADCY3, ADGRG2, ADIRF, AHNAK, AKR1B10, ALDH3B2, ANGPT2, ANXA1, ANXA3, ANXA6, ARG1, ASS1, ATP2A3, AUTS2, AZGP1, BCAT1, BCL2A1, BEX1, BEX3, BIRC3, C2CD2, C5AR1,
CA12, CA2, CACNA1A, CALML5, CARHSP1, CAV1, CAV2, CCK, CCL4, CD36, CD40, CD69, CD83, CDA, CDKN2C, CDSN, CEACAM8, CHN1, COL7A1, CPE, CPS1, CPT1A, CRABP2, CRCT1, CREM,
CRISP3, CRK, CSAD, CSRP2, CSTA, CTH, CXCL12, CXCL2, CXCL3, CXCL5, CXCL6, CXCL8, CYBA, DEFB1, DGKZ, DHRS2, DLD, DNMT3B, DSC1, DSG1, DUSP1, EEF1A2, EFCAB11, EHBP1L1, EMP2,
ENPEP, EREG, ERI2, FBXO11, FEZ1, FKBP11, FLG, FLNB, FOSB, FUS, G0S2, GATM, GGH, GJA1, GLTP, GPM6B, GSTM3, HAL, HERC5, HILPDA, HMGCS2, HOXB7, HSPA2, IFI44, IFRD2,
IGFBP1, IGFBP3, IL1B, IL1RN, INA, INHBB, IQGAP2, IVNS1ABP, JAK1, JUNB, KLF2, KLF4, KLK5, KLK7, KLK8, KRT1, KRT14, KRT16, KRT2, KYNU, LBP, LCE2B, LCN2, LPL, LTF,
LY6D, LYPD3, MAGED2, MAGEH1, MAL, MARCKS, MARCKSL1, MFAP3L, MGAM, MGLL, MMD, MPHOSPH6, MRPS16, MUC5AC, MYBL1, NAP1L2, NEFH, NES, NID2, NME4, NMI, NMU, NPTX2, NQO2, NRN1,
NSG1, OLFML2A, PAX6, PCK1, PDZD2, PEX11A, PFKL, PHACTR1, PI3, PIEZO1, PIP, PKP1, PLBD1, PLEK, PLP1, PLVAP, PMEL, PMVK, POLR3G, POU4F1, PPP1R11, PRAME, PRKD3, PRSS21, PSAT1,
PTGS2, PTK6, PTPRZ1, RARRES1, RASIP1, RBP1, REEP5, RELB, RGCC, RHOB, RHOF, ROBO1, RRAGD, RUNX3, S100A7, S100A8, S100A9, S100P, SCG2, SCGB2A2, SERPINB2, SERPINB4, SERPINI1, SKAP2, SLC16A6,
SLC2A10, SLC7A1, SLPI, SNAP25, SNCA, SOD2, SORBS3, SPRR1A, SPRR2B, ST6GALNAC2, STEAP1, STK10, STMN2, SYT1, TAC1, TBC1D16, TCEAL9, TCFL5, TCN1, TDO2, TFF1, TKTL1, TM4SF4, TMEM45A, TMSB15A,
TNFAIP2, TNFAIP6, TP53I3, TSPAN13, TSPAN15, TSPAN8, TSPO, TUBB2A, TYRP1, UCHL1, UCP2, USP46, USP7, VCAM1, VNN1, VPS28, VPS37B, VSNL1, XBP1, ZIC1

Down-regulated or lower (247):
A2M, ACAT1, ACSL3, ADAM9, ADGRF5, AHCYL2, ALDH1A1, ALOX5AP, AMIGO2, AMOTL2, APLP2, AQP1, ARID1A, ARL6IP5, ASCL1, ASRGL1, ATP6V0E2, BAD, BAG3, BCL6, BMP4, BPIFA1, BTG2, C3, CAVIN2,
CCN1, CCN2, CCR2, CD1C, CD4, CD55, CD9, CDH1, CDK19, CDKN1B, CEP170, CETN2, CHD8, CHORDC1, CILP, CKB, CKS2, CLDN3, CLIC5, CLIP3, COBL, COL14A1, COL4A5, CRLF1, CTBP2,
CTSB, CTSH, CXCL13, CYP4B1, DDAH1, DENND1B, DIXDC1, DKK1, DLC1, DNAJB4, DPP4, DPYSL2, DRAM1, DTX4, E2F2, EFEMP1, EFNA1, ELF5, ENPP2, ENTPD4, EPCAM, EPS8L2, ESRP1, EXPH5, FARP1,
FASTKD5, FAXDC2, FBLN1, FBLN5, FBN2, FILIP1L, FIS1, FN1, FOLR1, FXYD1, FZD6, GABRP, GADD45B, GALNT3, GASK1B, GATA6, GCNT1, GEM, GLB1L2, GLS, GPRC5A, GULP1, HACD3, HAPLN1, HIPK3,
HMGB3, HOPX, HPN, HSPA1A, HSPA6, HSPA8, HSPH1, IGFBP6, IKBKE, IKZF1, IL17RB, IL6R, INSIG1, IPO13, ITGAE, ITGBL1, JAG1, KBTBD11, KCTD12, KLK12, KRT18, KRT19, LAMP2, LAPTM4B, LBH,
LDOC1, LIMCH1, LPAR1, LST1, LY6E, LY86, LYN, MAGEF1, MALL, MAN1C1, MAOA, MAPK9, MBOAT7, MED13, MED17, MFHAS1, MMP12, MS4A1, MS4A6A, MTUS1, MYH11, MYO5C, MYOF, NDNF, NEDD9,
NFAT5, NFATC3, NKX2-1, NSDHL, OSBPL10, OTULINL, OVGP1, P2RX5, P4HTM, PBX3, PCP4, PDGFRA, PDGFRL, PEG10, PFDN4, PGC, PHTF2, PLCB4, PLEKHB1, PLPP2, PLXNA2, PMP22, POLR1D, POSTN, PRELP,
PRNP, PTK2, PTN, PTPRE, PUF60, RASSF4, RCOR3, RETREG1, RGS4, RIN2, RPS6KA1, RRAS2, RYBP, SC5D, SCGB1A1, SCN3A, SCNN1A, SCNN1B, SCPEP1, SELENBP1, SERPINA1, SFRP1, SFRP4, SFTPA2, SFTPB,
SFTPD, SLC34A2, SLIT2, SMAD7, SMURF2, SNTB1, SORBS2, SPARC, SPINK1, SPOCK1, STAP2, STIP1, STX3, SVIL, TACC2, TACSTD2, TBL1XR1, TBX3, TCF7L2, TCIM, TCTA, TFCP2L1, TFF3, TFPI, TGFBR3,
THBS1, TJP2, TLE4, TLR4, TMED5, TMEM41B, TMX4, TNFSF10, TNNI2, TPPP3, TRIM2, TSPAN1, TXNDC9, UNC50, VAMP8, VCAN, WEE1, WFDC2, XPO7, YTHDF3, ZBED2, ZBTB18
